Organism: Homo sapiens
Source: Harmonizome dataset CM4AI KOLF21J CRISPRi Gene Perturbation Atlas
Set type: gene perturbation
Association: gene-gene perturbation associations by differential expression of gene A following perturbation of gene B
Measurement: gene expression by RNA-seq

Increased expression (234):
RSPH14, PROC, IL17B, APOBEC3A, VWA7, SNCG, GJB1, MUC1, SDC2, CD300LF, NPFFR1, CALHM3, SMYD1, COL11A2, CYP4Z1, GP1BB, ABCC2, LCP2, ABCD3, CRYBB3, PARP15, CENPF, GNAZ, SNPH, ABCG4,
OXT, CHRNB3, VXN, OR52N2, CRYGN, PTGFR, KLK6, PLA2G12B, BHLHA15, AGL, DYNLT2B, PSAT1, RFPL3, MYBPHL, GJA4, NTRK2, SLC22A16, LRFN2, KLHL31, USP54, PTGDR2, APOOL, SCG2, MPEG1, SIGLEC9,
ASB12, KCNJ8, OLFM4, CLEC19A, NOD2, TRPV5, KRT23, RPE65, NCF4, TAL1, HGF, WNT3A, PDYN, FETUB, BSND, IGFL4, OLIG1, ZSWIM2, COXFA4L3, RAG1, OPRM1, GPX5, LTB4R2, SCEL, PNLIPRP2,
PNLIPRP1, MYH7, VN1R2, ASB11, ZAR1, ACAP1, CIMIP2A, CIMIP7, LY6S-AS1, RHEX, GLYATL1B, CFAP107, ERFE, CLXN, TCEAL9, FAM237B, C9orf43, CEACAM8, SLC2A2, LTF, IL16, ALG10B, CDKN2A, EXOC3L4, RNF26,
KCNT1, FAP, SLAMF8, MIA, PRDM7, GATA5, ABCC12, TFF2, TRIM31, NBPF15, ASB4, FCMR, TSPAN1, ARMCX5-GPRASP2, ARL14EPL, GATA3, OLAH, KCNE4, ABCA13, CTNNA3, KLF2, PLET1, SLC6A12, ALDH3B2, TRIM55,
TBXA2R, CAGE1, OR56A4, KRTAP5-10, PGR, SLC25A52, ACKR2, C9orf50, PRAM1, ECM1, SLFN12L, LRRC32, MORC1, AGXT2, ALOXE3, PPP1R14D, CYTH4, TYR, ZNF213, LAMB3, ETV3L, PLA2G5, C22orf31, TMEM255A, CA5A,
CTSE, DLX3, ART1, CHST5, TUG1, HLA-DQA1, VSTM1, SLC4A1, PDCD1LG2, FCRL2, NPC1, ZNF391, TWIST1, AREG, ICAM4, C5orf46, NLRP3, LPA, OR4M2, EBI3, GPRC5A, KRTAP5-2, NR4A3, DRGX, TBATA,
KRT72, RRP12, VSX1, BMP5, CLEC14A, SPACA5, GPAT2, IFITM10, TAS2R43, PLGLB2, COL22A1, ZPLD1, SLITRK1, FGF10, CLCA1, MAN2B1, CCDC27, CCDC152, SPDYE2B, TFF3, PROM1, L1CAM, APOLD1, SLC44A5, PPP3CC,
PPM1M, ARSD, ARHGAP9, PSD4, C1QTNF2, RNF170, CAMK2D, TMCO6, PRPF18, CTNNA2, UQCRC2, PPID, FNTA, SCML2, ZNF101, SPTY2D1, UBN1, STIL, CEP15, ZNF844, GFOD1, SNX4, NUCB2, IPO9, ANKRD12,
DNAJC12, MRPS24, CINP, MACROD2, SRRM2, COMMD9, NF2, RAB2B, HESX1

Decreased expression (112):
TMEM45B, GABRG1, UBAP2, IFT70A, DPYD, EMX1, ATP6V1G2, GPR20, CYP3A5, IKZF3, ZNF750, TFPI, SLC5A11, LRMDA, CNGA1, ECT2L, DCAF12L1, TMEM144, HCST, WEE2, ADAD2, RNF17, KIRREL2, NAPSA, LMO1,
SLC22A13, CCDC85A, MID2, FLII, LEFTY1, FAM3D, RALGDS, KASH5, PCNX3, H2AX, FZR1, ELOVL2, FMO3, SHROOM2, TSPAN9, C7orf57, PIWIL3, SUMO4, PRRG1, THPO, SLC25A10, ADGRG3, SLC4A10, CFAP299, TDG,
MSANTD1, MAVS, PIH1D2, TMIGD3, CD177, EBF2, TFG, CSNK1G2, CNTF, PLBD2, C1orf159, NFATC4, DIS3, PPIG, LHX2, GCNT3, CBR4, ANXA1, CPLX4, BTBD19, ALDH1A2, TP53INP2, NAPG, NPB, LAMB2,
ASCL5, PIP4P1, CMTM3, TMEM143, LIFR, TRAF5, PLEKHA1, SLC23A2, KDM4D, IL12RB2, CTDSP2, CELF2, PCNT, ZNF446, LGALS3BP, FOXO6, PIK3C2B, PRAG1, DNAJB5, LARP4, KLHL36, HEXD, SERPINF1, CCNT1, SLC2A8,
EGLN1, AGMO, JTB, TRIM13, SOCS2, ZNF221, SLMAP, ST7, STK26, MED12, PPP1CB, PHF10

Gene list: DLX5
distal-less homeobox 5. This gene encodes a member of a homeobox transcription factor gene family similiar to the Drosophila distal-less gene. The encoded protein may play a role in bone development and fracture healing. Mutation in this gene, which is located in a tail-to-tail configuration with another member of the family on the long arm of chromosome 7, may be associated with split-hand/split-foot malformation. [provided by RefSeq, Jul 2008] (NCBI Entrez Gene Database, 1749)
